# IRF4

Organism: Homo sapiens
Source: ChEA3 benchmark signatures
Content: genes that change after knockdown of a transcription factor in a lymphoblastoid line

Genes (600):
SLC31A2, NPC2, CASP3, DOP1A, MYB, NSMCE3, IFIT3, CITED2, DDX60, A4GALT, MOXD1, ITK, CREB3L2, TUBB2B, GRK5, PLAAT4, TSPAN18, TNFSF13B, CLN3, DSE, CHI3L2, OASL, UPP1, CADPS2, TLCD1,
RPL17, HERPUD1, DHRS9, IRF8, VLDLR, HYOU1, ST3GAL5, RFLNB, RNF144A, ADAM15, NECAP2, JADE3, ITGAX, CCL22, INHBE, SPA17, TRAFD1, SSR1, ERLEC1, IFI44L, PRDM1, NAPSB, SNHG29, CAMK1G, CCNQ,
EMX1, MPI, ITPKB, OAF, CMTM6, FGFBP2, TRIB1, GSDMD, RPL28, ILDR1, TJP2, IKZF2, KDELR2, MVP, ASB2, LRRC4C, HELZ2, GAS2, CTNNA2, DANCR, WNT5B, CCR2, PHGDH, JAZF1, CYTH1,
LTA, GAK, RHOBTB2, MAPKAPK5-AS1, KLK1, GNG2, TXNDC9, PLEKHA1, LY9, RTCB, CCDC24, CD163L1, NEXN, CTSS, HSPA5, HAVCR2, CXCR5, COL24A1, ALKBH5, EEIG1, ITGA4, WASL, FBXO32, LTA4H, SLC25A4,
ACSS2, MYL6, SIRPA, FCRL2, WARS1, TECR, AKAP19, PLSCR1, PABPC4, SLC25A15, NFKBIE, SQSTM1, RASSF2, ZFC3H1, SPCS1, FSD1L, TMED5, SPATS2, NT5E, SLC10A7, FABP4, SHMT2, CD226, HES4, DTX3L,
SLC35E3, UBE2J1, RRBP1, GCNT3, PRKCB, ATOSA, CCL5, BRI3, ACP5, DNAJC25, LEMD3, TM9SF2, CERK, TPK1, SNX11, TRAK1, NAB1, CYB5R3, RNF103, JAK1, FBXO33, UGT2B7, PIK3C2B, SRPRB, PNKD,
IFI6, ABCA6, STAT1, CALD1, CHCHD6, UBE2L6, RAB33A, AKAP7, SERPINB6, RIPK1, KAT2B, MRPL27, ODAD3, BIRC3, POLR2G, GMDS, CKB, IGFLR1, CRYL1, DOK3, RAB29, SERPINB9P1, ITGAE, HLA-DRB6, PRCP,
GMPPA, IRAG2, P4HB, TP53BP2, RAPGEF2, GPR137B, S100A4, HLA-DMB, GOLGA8B, ZC3H12C, DAP, SLC2A8, WNT10A, STAT5A, RUSF1, ZNF395, RIN3, PIK3CD, LAG3, ZYG11B, CASP4, OST4, PLOD2, LACTB, SH3PXD2A,
SSTR2, SRPRA, STARD13, TMEM8B, TBC1D10C, IMPDH2, PBX3, ZYX, ERGIC3, LAX1, VPS37B, TENT5A, CCNB1IP1, GEMIN2, CXXC1, ACKR3, TNIK, IGLL1, ATXN1L, ZDHHC16, SHC1, BTBD2, TSPAN17, SETBP1, NEUROG2,
FGR, OPN3, CD37, NEK6, SERPINB9, RIGI, SLC7A7, TOM1, SNX4, FAM216A, POU2F1, TIMD4, ASB16, ZSCAN2, EDRF1, LTB, LRRC31, TNFRSF19, RAB9A, ATP6V1B2, PCK2, OXR1, FCRLB, TCL1A, MARCHF3,
EDEM3, PRAG1, EDEM2, IRF4, PDGFA, TMED2, ARL5A, SERPINB1, MYH10, FGFR4, RLF, PARP12, BTLA, ITGAL, PREB, NDUFS3, IFNAR1, MARCKSL1, DDIT4L, CRLS1, ITM2C, IL4R, PUF60, FCER2, SLAMF1,
B9D1, LAPTM4B, PARP11, SERP1, SCARB2, PDCD4, S100A9, HLA-DPA1, MGST1, IFI27, TNFRSF11B, JCHAIN, PSAT1, BRF2, TMEM214, NME4, MAGED1, COX6C, ZBTB46, PLXDC2, FAABTP, KIF21B, RIPK2, MS4A7, LIPA,
SERPINA1, B4GALT5, IL13RA1, CRELD2, KLF2, NUDT14, EIF2A, MTDH, CCR1, ENTPD1, RBCK1, LIMA1, PITPNA, MANF, TGFBR2, HAPLN3, CACNA1E, CAMLG, TESK1, SURF4, C21orf91, KCNMA1, SNX5, MT1A, ENPP5,
TNFRSF17, GNG7, RXRA, RUFY3, FCRL5, TPST2, TESC, INO80C, TMTC1, NT5DC2, ADO, LAMP5, MAD2L1BP, CNTNAP1, CD9, SEC62, NELFB, SGMS1, SLC20A1, SYVN1, FCRLA, PIM2, GUCY1B1, WFS1, GBP4,
AIF1, FBXO6, FRMD6, RSAD2, SLCO5A1, DNAJB11, RBPMS2, FEZ1, DDX60L, EIF2AK3, PARP9, ALOX5AP, TLR6, TPRG1L, LGALS3, NKG7, RFTN1, IFNA2, GON7, S100A11, PLEKHH3, SLC33A2, SLC44A1, TLR10, SEL1L3,
SPCS3, RCBTB2, PON2, XBP1, EPSTI1, CIITA, MAPKAP1, CCND3, WIPI1, IFITM3, RAB11FIP1, SEC61A1, MVB12A, SDF2L1, IL10RB, PIEZO1, PSMD10, PMM1, MCEE, OSBPL9, RABAC1, FTSJ1, HLA-DRB5, NEK1, TXNDC11,
RPS15, GLT8D1, PTPN6, LIPG, CTH, SYNJ2, CCR7, TFEB, SAMD9, TTC3, GNG8, SLC25A42, ABI3, UNC13C, TENT5C, ATP6V1E2, ITGA1, MX2, IGKV1ORY-1, LGALS14, SOX9, IER3, CCND1, SCAPER, LYLDT1,
SCAP, PSMB8, CD83, GNG11, BIK, GFPT1, SNHG1, ARHGEF3, ZBP1, TPRG1, SLC8A3, CEP83, DEXI, GUCY1A1, LMAN1, PSMB10, TP63, ENPP2, ZNF275, GAMT, FLOT2, COL9A2, IFNG, TNFSF4, C11orf96,
WDFY1, SIGMAR1, GBP2, NCF4, PLEKHO2, REXO2, ALDH1L2, FCRL4, ADM, LINC00158, MED28, CEACAM1, ATP8B4, RAB30, EAF2, KIAA0930, FAM167A, KDM3A, DDR2, TSC22D3, RASSF4, TRIM69, TMEM156, IMPA2, HSP90B1,
NANS, ID2, ATP1A1, SLC27A5, HMX2, NDUFA6, SLC16A10, CRYM, FBXW7, CD82, TPTE2, ATP6V1E1, BMF, CD96, SYTL2, SIL1, GBP1, RHBDD1, C12orf57, PHF21A, PKP4, TGM2, NRSN2, SPRED1, TMEM97,
PKIG, SRI, B4GALT7, ICA1, GIMAP6, CCR10, RBM47, DENND5A, TYMP, ST6GALNAC4, ARID5B, EVL, RHOU, CTSH, PDE4D, BATF, NDRG4, ANG, TXNDC5, ANKRD37, KDELR1, SLC39A14, TXNDC12, BCAT1, TPX2,
RPL13AP6, NFKBIZ, NUB1, ZC3H12A, DIPK1A, VCAM1, HERC6, MRPS31, DCAF7, AIG1, FADS1, TAP2, EIF4B, IRF5, CMTM7, GM2A, MMP7, DPAGT1, ZMYM1, CERS6, DPYSL2, LAMP3, SNORD15B, GSTP1, SEMA4A,
TRAM1, ELOVL6, ASF1A, IRF1, OTULIN, RPL34, MTA1, CA2, COXFA4L3, CLIC6, PITX1, CYFIP2, RPN1, PFN2, MYD88, FAF2, CMBL, ITPR1, CBS, STING1, HEATR5B, BAMBI, CYP1B1, CCSER2, XCL1,
AFAP1L2, PPP2CA, RHOG, FCMR, KRTCAP2, NDUFAF2, CD244, MRI1, FUCA1, CMPK2, HLA-DMA, TLR7, SNTB1, CXCL10, GYPC, SNX25, UCHL1, ENPP4, LHX2, HDAC3, CCR6, FRMD3, GPR18, PRDX1, DNAJB9
